# Tirabrutinib (hydrochloride)_SW48

Organism: Homo sapiens
Source: Harmonizome dataset Tahoe Therapeutics Tahoe 100M Perturbation Atlas
Set type: drug perturbation
Association: gene-drug perturbation associations by differential expression of gene following drug perturbation
Measurement: gene expression by RNA-seq

Tirabrutinib (hydrochloride) perturbation in SW48 cell line (Tahoe Therapeutics)

Increased expression (100):
EEF2, ANXA1, HSP90AB1, HSPA5, AREG, P4HA1, ERO1A, PPP2R2A, KMT2C, HSPA8, EZR, WAC, DSCAM, BIRC3, RPS4X, GOLGA4, MYO5B, KRT18, GARS1, BNIP3L, TSC22D2, TXNRD1, MARK3, ITPRID2, MGAT5,
ESYT2, ANXA2, NCKAP1, NDRG1, TAF1D, LAMB3, LDHA, HILPDA, RPL3, PABPC1, RLF, MYH9, ZNF292, DDIT4, RAB1A, PUM2, EIF1, SLMAP, YOD1, KDM6A, COG5, SQSTM1, STRN3, RNF145, OXSR1,
DYRK1A, FXR1, DSPP, GPRC5A, HIVEP2, HSPA9, WDR43, PPP2R5E, EIF4A2, PRRC2C, CALU, NUP58, DHX15, ABHD3, COPA, RBPJ, PUM1, FHIP1A, AHNAK, RPL11, USP3, PARD3, TPT1, OGA, RBM39,
SFTPA2, TM9SF3, MAP4K5, HNRNPA1, GNPDA1, PSME4, PLAUR, ARIH1, BBX, SPAG9, BRWD1, VMP1, EIF3A, FOS, NFKBIA, UBA6, RAD23B, TXNIP, PPP4R3A, SEMA3B, CDC73, RPS6KA3, LOC112694756, PNISR, USP53

Decreased expression (100):
CD36, EGFR, RAD51B, IMMP2L, HMGA2, FHIT, NAALADL2, LAMA4, VCL, LOC102724023, CD55, OXR1, FERMT1, NTSR1, CCSER1, EXOC4, RPL35A, ZNRF3, PHF14, SMYD3, SYNE2, MTAP, TNS3, EHBP1, CUX1,
RPS24, ATXN1, FHL2, LRP8, KITLG, ITPKC, ANK3, ACTG1, EIF4G3, NCEH1, GPHN, S100A6, DOCK5, SMAD3, PPP3CA, DCBLD2, EGR1, KLF3, LPP, SKAP1, BCL2L1, BMP4, HDAC2, FLOT1, CMSS1,
AOPEP, PTPRK, RPS8, RCOR1, RPS25, MTUS1, RPL34, RPS19, PTMA, EVA1C, HDAC4, EDAR, SPIDR, GNAQ, TENM3, SEPTIN9, RABGAP1L, SLC7A1, WWOX, SPATA13, SNTB1, PATJ, VTI1A, UTRN, SAMD12,
NFE2L2, JMJD1C, PARD3B, MPRIP, CD9, ZBTB7C, VPS13B, SCD, TMEM123, FRMD5, CMIP, PRKN, THSD4, PKP4, TRAPPC9, MTHFD1L, RPL9, BCAS3, MAP3K14, ACTN4, ABR, ARHGAP42, EFNB2, CDK13, KLK10
